Pd1-High Pd1-Intermediate Pd1-Negative Tumor-Infiltrating GSE111389 2
Homo sapiens, Enrichr library RNAseq Automatic GEO Signatures Human

Study: GSE111389
Set type: genes differentially expressed between conditions of a GEO RNA-seq study

Up-regulated or higher (250):
CTLA4, TYMS, H1-2, ARSJ, SGPP2, LMBRD2, H1-5, ARL3, JMJD4, DTX3, SMG1P4, CEP55, PABIR2, CD8A, RAB27A, ETV1, XAGE5, WHRN, AHI1, CDK19, PDGFRL, PDCD1, ZNF799, UBASH3A, H4C2,
IPPK, DZIP3, FAM3C, IPCEF1, CHN1, SCMH1, AGFG1, BTG3, CCNE2, TOX, CD27, CFAP20, HELLS, H1-4, CLSPN, SMC4, RDH10, CEP15, TNFRSF9, ACSL4, SGMS1, RASGEF1A, ASPM, MBD6, SNX9,
CENPU, CYP4F62P, PRDM1, TMEM120A, ANLN, UGCG, EIF1AXP1, RASGRP1, MAP1LC3A, TTC24, AMIGO2, TFDP1, GFOD1, H2AC19, SNAPC4, SAE1, CDKN2B, SRGAP2B, CEMIP2, HLA-DMB, SLA, HNRNPR, TOX2, PSMD10, LAG3,
MKI67, P2RY1, H4C3, TTN, TIMMDC1, ASXL2, HLA-DQB1, CNIH1, LIMS1, RUMY1, EED, IKZF4, PLCXD2, PMS2P1, E2F1, CDC6, ATP8A1, LANCL1, TRPS1, AKAP5, GPD2, ENTPD1, NUDT1, ATP6V1C2, ABI3,
CPAP, MEX3B, LYST, FAM184A, SLC2A8, ADCY3, DUSP4, MTSS2, SAC3D1, ITM2A, ATXN1, MCM5, HMGN1, TMPO, LBR, PTPRJ, LMCD1, STMN1, RFTN1, TMEM179B, ARHGAP21, RARS2, SLC25A36, SNX18, ASB2,
CENPE, GET3, DGKZ, SLCO4A1, DPP8, PFDN4, SRRT, AP5B1, KIF11, CENPM, TIGIT, TRIM8, ZCCHC2, TRIM59, IGFLR1, LANCL2, HADH, ETNK1, TRAF5, SUZ12, FBXO10, SQLE, OSBPL3, TOP2A, SMC2,
GLDC, WNK1, ACAD9, CTC-260F20.3, AUH, PTMS, RMND5A, MPG, ARHGAP25, XXYLT1, BAIAP3, CBX3, MAP4K3, GLO1, WNT10A, AFAP1L2, GGA2, FABP5, ZNF678, CTD-3214H19.4, PPP2R1B, SIRPB1, ACOX3, UBE2F, ARMC7,
HLA-DMA, NUSAP1, PBK, NSD2, VCAM1, TNS3, CRIM1, NCAPG, JAK2, HMGB2, SLC41A3, NEU4, WTAP, CHTF18, GEM, CCNA2, TCF19, PHEX, NCAPH, GPR137B, PGAM1, INPP5F, FAM234A, ING3, KLF7,
CLECL1, TDG, UHRF2, PAM, CDKN2A, WDHD1, ATF2, DPM1, ACOT9, PTPRN2, HMGN2, RGS1, INCENP, CDK1, ANKS1B, TBC1D4, TIMELESS, FAM219A, LBH, SH2D1A, HECTD2, ATP9A, TRAF7, CENPF, ANKRD39,
BOC, SLC35B2, NAT14, SCAPER, LRRC8B, MAF, MAOB, ZC3H12C, ICOS, KCNK5, TOLLIP, MTUS1, RABGAP1, STAMBP, EID1, GALNT1, RPP40, PARK7, DGKH, H2AC13, TSPAN17, SPDL1, CERS6, NUDT18, NAB1

Down-regulated or lower (250):
A2M, AC006509.7, ACBD7, ACTN1, ACVR1B, ACVR2A, ADAP2, ADCY9, ADRB2, AGPAT4, AHNAK, AL354828.1, ALG14, ANK3, ANKRD28, ANO10, ANTXR2, AP4E1, APBA2, APOBEC3A, ARFGEF3, ARGFXP2, ARHGAP28, ARHGAP31, ARHGEF40,
ATG10, ATM, AUTS2, BACH2, BBOF1, BCLAF3, BCORL1, BEST1, BEX5, BIN2, C1orf162, CACNA2D2, CAPG, CAST, CCDC39, CCDC80, CCDC9B, CCR6, CCR7, CD300A, CEACAM8, CES2, CFAP251, CHST6, CLIC5,
CLU, CMB9-22P13.1, CPT1C, CTC-559E9.6, CTD-2542C24.2, CTDSP2, CTU2, CYB561, CYBRD1, DENND11, DENND2A, DENND5A, DMC1, DNAJC11, DOCK5, DPP4, DPY19L4, DSG3, DSTN, EXOSC2, F11R, FADS1, FAM169A, FAM9C, FBXO22,
FGFBP2, FGR, FMO3, FN3K, FNIP2, FOXO3, FRMD4B, FSD2, FTH1, FURIN, G6PC1, GALNT16, GALNT4, GBP6, GCNT3, GDNF, GEMIN6, GLIPR2, GLUL, GNA11, GNAL, GNAO1, GNLY, GNS, GOLGA2P7,
GPR173, GPR183, GPR4, GSAP, GSTZ1, GTF2IRD1, GTPBP10, HILPDA, HSPA2, ICAM1, IFI30, IFI44L, IFITM2, IL7R, INPP4A, IRAK1BP1, IRS2, ITGA1, ITGA6, ITGAM, JAZF1, KCNMB3, KDM1A, KIF1B, KIF5C,
KLF3, KLF5, KLRD1, LACTB, LDLRAP1, LEF1, LGR4, LMNA, LRRC37A, LYPD3, MAEA, MAPK1, MCUR1, MFHAS1, MGAT4A, MTND1P10, MYBL1, MYH3, MYO3B, NAV1, NBPF14, NKD1, NLN, NOL4L, NOTCH2NLA,
NSG1, OSBPL5, P2RY8, PAAF1, PALS2, PBX4, PCDHB11, PCDHGB8P, PCSK5, PCSK6, PDE4C, PEAK1, PEAK3, PELI2, PERP, PINK1, PIPOX, PLAC8, PLEKHG3, PLXDC1, PLXNA1, PLXND1, PNP, PRICKLE3, PRKCI,
PRKN, PRR29, PRSS27, PRXL2A, PXN, RAB11FIP5, RAB29, RAP1GAP2, RASGRF2, RIPOR2, RND1, RP11-365F18.3, RP11-382A20.3, RP11-452D12.1, RP11-480I12.9, RP11-99A14.1, RPL3, S1PR1, S1PR5, SATB1, SC5D, SCML4, SERPINB6, SHROOM1, SLC15A4,
SLC30A8, SLC39A10, SLC44A1, SLC4A1, SLCO2B1, SLCO3A1, SORL1, SOS2, SPINT2, SPMIP5, SSBP3, SSH2, SUSD1, TBC1D31, TCF7, TMCC3, TMEM138, TMEM184C, TMEM71, TMT1A, TNFSF14, TNRC6C, TNS1, TNS2, TPD52,
TRABD2A, TRAPPC12, TRDC, TRPM2, TUBB2A, TYROBP, TYW1B, UBAP1L, UPP1, USP53, VCL, WDTC1, YWHAQP5, ZBTB10, ZBTB8B, ZNF141, ZNF329, ZNF33A, ZNF395, ZNF397, ZNF415, ZNF595, ZNF600, ZNF611, ZNF785
